# sirolimus-1148

Organism: Homo sapiens
Source: Harmonizome dataset CMAP Signatures of Differentially Expressed Genes for Small Molecules
Set type: small molecule perturbation
Association: gene-small molecule associations by differential expression of gene following small molecule perturbation
Measurement: gene expression by microarray

Increased expression (98):
- IL27RA (interleukin 27 receptor subunit alpha)
- CAPRIN2 (caprin family member 2)
- FBLN1 (fibulin 1)
- FAM13A (family with sequence similarity 13 member A)
- MAPKAPK2 (MAPK activated protein kinase 2)
- F2RL1 (F2R like trypsin receptor 1)
- CCT8 (chaperonin containing TCP1 subunit 8)
- BNC2 (basonuclin zinc finger protein 2)
- ZNF235 (zinc finger protein 235)
- TMEM144 (transmembrane protein 144)
- GNG11 (G protein subunit gamma 11)
- AP2A2 (adaptor related protein complex 2 subunit alpha 2)
- PCGF3 (polycomb group ring finger 3)
- NAB2 (NGFI-A binding protein 2)
- TRANK1 (tetratricopeptide repeat and ankyrin repeat containing 1)
- CDK3 (cyclin dependent kinase 3)
- RUFY3 (RUN and FYVE domain containing 3)
- PER2 (period circadian regulator 2)
- ZNF442 (zinc finger protein 442)
- DEPDC5 (DEP domain containing 5, GATOR1 subcomplex subunit)
- FAM3A (FAM3 metabolism regulating signaling molecule A)
- AREG (amphiregulin)
- LPAR4 (lysophosphatidic acid receptor 4)
- NR4A3 (nuclear receptor subfamily 4 group A member 3)
- LPAR1 (lysophosphatidic acid receptor 1)
- GK (glycerol kinase)
- TBC1D9 (TBC1 domain family member 9)
- GABRA2 (gamma-aminobutyric acid type A receptor subunit alpha2)
- SSX1 (SSX family member 1)
- ADA (adenosine deaminase)
- REST (RE1 silencing transcription factor)
- CDC25C (cell division cycle 25C)
- ZBTB25 (zinc finger and BTB domain containing 25)
- TCP11L1 (t-complex 11 like 1)
- ALDH6A1 (aldehyde dehydrogenase 6 family member A1)
- AOAH (acyloxyacyl hydrolase)
- MTHFR (methylenetetrahydrofolate reductase)
- ITGB5 (integrin subunit beta 5)
- ACOX1 (acyl-CoA oxidase 1)
- CCDC28A (coiled-coil domain containing 28A)
- GNRH1 (gonadotropin releasing hormone 1)
- IQSEC2 (IQ motif and Sec7 domain ArfGEF 2)
- CHML (CHM like Rab escort protein)
- CAMKMT (calmodulin-lysine N-methyltransferase)
- KYNU (kynureninase)
- PRKACA (protein kinase cAMP-activated catalytic subunit alpha)
- RGS14 (regulator of G protein signaling 14)
- RGS5 (regulator of G protein signaling 5)
- WFDC2 (WAP four-disulfide core domain 2)
- G0S2 (G0/G1 switch 2)
- MILR1 (mast cell immunoglobulin like receptor 1)
- CCL20 (C-C motif chemokine ligand 20)
- SLC44A1 (solute carrier family 44 member 1)
- PHLDA1 (pleckstrin homology like domain family A member 1)
- NPDC1 (neural proliferation, differentiation and control 1)
- IKZF1 (IKAROS family zinc finger 1)
- NDOR1 (NADPH dependent diflavin oxidoreductase 1)
- IL24 (interleukin 24)
- PRAMEF11 (PRAME family member 11)
- ELL (elongation factor for RNA polymerase II)
- MDM2 (MDM2 proto-oncogene)
- DGCR11 (DiGeorge syndrome critical region gene 11)
- PMFBP1 (polyamine modulated factor 1 binding protein 1)
- AEN (apoptosis enhancing nuclease)
- RBFOX1 (RNA binding fox-1 homolog 1)
- CLCA1 (chloride channel accessory 1)
- TLN1 (talin 1)
- NPR2 (natriuretic peptide receptor 2)
- WDFY3 (WD repeat and FYVE domain containing 3)
- LY6E (lymphocyte antigen 6 family member E)
- USF2 (upstream transcription factor 2, c-fos interacting)
- PDLIM7 (PDZ and LIM domain 7)
- BIRC3 (baculoviral IAP repeat containing 3)
- PIK3IP1 (phosphoinositide-3-kinase interacting protein 1)
- CLCN5 (Cl-/H+ antiporter 5)
- NOTCH4 (notch receptor 4)
- THBS1 (thrombospondin 1)
- GLIPR1 (GLI pathogenesis related 1)
- SLC35A2 (solute carrier family 35 member A2)
- ZNF695 (zinc finger protein 695)
- PLPPR2 (phospholipid phosphatase related 2)
- NBEAL2 (neurobeachin like 2)
- STAT5A (signal transducer and activator of transcription 5A)
- NKTR (natural killer cell triggering receptor)
- CLCN7 (Cl-/H+ antiporter 7)
- GPRC5C (G protein-coupled receptor class C group 5 member C)
- STMN1 (stathmin 1)
- RPS9 (ribosomal protein S9)
- GRIP2 (glutamate receptor interacting protein 2)
- CPTP (ceramide-1-phosphate transfer protein)
- SSX3 (SSX family member 3)
- SLC16A3 (solute carrier family 16 member 3)
- DEPTOR (DEP domain containing MTOR interacting protein)
- ACVR2A (activin A receptor type 2A)
- CYLC1 (cylicin 1)
- CCDC92 (coiled-coil domain containing 92)
- XAB2 (XPA binding protein 2)
- SWAP70 (switching B cell complex subunit SWAP70)

Decreased expression (100):
ABHD17B, DYNC2I1, ZNF552, FKBPL, JMJD4, FAM114A2, C12orf43, PJA1, CDIP1, KCNA3, CHMP1A, OCEL1, CEP70, DDHD2, DENND4A, DECR2, KBTBD4, PTDSS2, ZNF557, PUS1, ZNF480, PCK2, CTSG, ACO1, IMPDH1,
TERT, RNF31, GPR22, PELP1, DEF8, TTPAL, TRABD, WASF3, ECSIT, MAGEB2, ZKSCAN3, PPIP5K2, LRRK1, TAF6, RABL6, TGFBRAP1, PIEZO1, RPUSD2, USP5, PSAT1, NDUFAB1, SIPA1, TSR2, QTRT1, IMP4,
FAAP24, CD52, EOGT, SLC9A8, GTF3C4, CLTCL1, CHMP7, ZMAT5, SLC9A1, ADAMTS1, ARFIP2, SLC2A9, RNF122, GCHFR, TTC4, CLSTN1, OTUD3, ANXA3, PNMA1, MAP3K20, ZNF675, PTOV1, PLOD1, GRAMD1B, ZNF16,
TRIM68, RAD54L2, DGLUCY, NMB, PPP2R1A, HSPH1, MINDY3, KATNIP, SCML1, CRIP1, BBS10, XKR8, HSPA4L, POLR2F, TRAF6, STBD1, LAMP5, HRAS, PCSK7, STAG3, NT5DC3, RPS6KB2, POLR3K, TTC27, CHAC1
